Organism: Homo sapiens
Source: Enrichr library LINCS L1000 Chem Pert Consensus Sigs
Set type: genes differentially expressed after treatment with a drug or compound
Resource: https://maayanlab.cloud/sigcom-lincs/#/Download

Up-regulated or higher (246):
CCNB1IP1, SPINK5, SIDT1, NDRG1, FXYD2, MID1IP1, TDG, SERPINB2, TPM4, LTF, CLTB, AREG, FABP5, RAN, C1QBP, ATP8A1, LYZ, DHCR24, CTPS1, TLK2, COLEC11, CA2, CITED2, PGC, MS4A3,
FAM162A, ELN, BPHL, KAZN, NEDD9, S100A9, RBP1, ADGRL2, PCYOX1, B3GNT2, AQP3, KDM5D, TIMM9, S100A7, CAND1, VANGL1, GLS, NOP56, ANXA3, TPD52L1, ANGPT1, ATP8B1, OPN3, ELANE, TNFSF4,
FOLR1, RPS4Y1, JADE2, CTSG, PLCL1, ELP1, TSPAN13, PPA2, TPPP3, DPP4, GPI, RNASE2, CLIC3, IGFBP2, MEIS1, SLC25A14, APOM, CD69, PWP1, NDUFC1, SEMA4D, RNF167, NTS, MAP7, P2RY2,
AOC1, PTGER3, NRCAM, HILPDA, SIK1, ZNF512B, FLT3, BID, KLK11, CTSW, S100A8, CRIP1, PLCXD1, BEX1, RRS1, IL13RA2, FMO1, LOX, FLG, CDH2, FAM107A, MAMLD1, HBB, RNASE3, LEPR,
CADM1, CAMP, ATP1B3, GATM, FGG, AMD1, ZFP36, ASPA, TUBD1, TSC22D2, GADD45B, PRPH, NPY, CEACAM6, PTGER2, EAF2, MRPL39, MPO, FERMT2, TIPARP, GINS1, AGTR1, ADGRF5, GCH1, QPRT,
TCTA, REEP1, ADH5, KLF6, HSD11B2, ESRRG, ZW10, TARP, LAMP5, RAP2C, CALML5, RAP1GDS1, NEFM, IGFBP5, DDX3Y, FLNA, RAB3B, SUV39H1, SLC27A3, TUBB2A, PRODH, RHOB, TUBG1, ADM, NR2F6,
FRZB, STX1A, NDUFAF4, SLC26A2, GPX3, CDS1, HBD, HERC5, BEX4, NAAA, KIF5C, PDZK1IP1, VLDLR, UCP2, AFP, HEBP2, CDK6, INSR, DLC1, TGFB1, VDAC2, THOC7, SYNGR3, DNAJC6, AP5M1,
STC1, GGA2, KANK1, MRPL3, CEBPZ, FKBP5, CEBPD, UBAP2, PCNA, TNFAIP3, TACSTD2, EEF1E1, ACSL1, SCD, TOR1A, TM4SF1, AGT, THSD7A, SMYD2, ABCB6, CYP4B1, IDH3A, RTN2, EIF1AY, SRPX,
NID2, CST7, GRIA2, SCG2, TP53I3, SCML2, HACD2, SPOCK2, NME4, GALC, CLC, FES, DBI, PDZK1, ALDH2, DDX10, DDX21, MSRB1, ABCE1, SLPI, GPC3, SQLE, TM9SF3, DAAM1, FGL2,
RRAGD, TSC22D3, ALDH3A1, RHOBTB3, TFRC, MUC1, STAR, PRKCD, ANK2, P3H2, FOSB, DNAJC15, SSBP2, SULT2B1, TBC1D9B, TYMS, KCNK3, DIXDC1, AZGP1, NFKBIA, SCD5

Down-regulated or lower (248):
TNNT1, AHNAK, MMP7, GBP2, CFHR4, AKR7A2, VIM, CXCL6, OLFM4, IL6ST, ZNF395, PDGFA, MT1F, SPINK4, KRT18, MYH2, FOXO1, CCL21, FPR3, IER3, HSPA8, SUN1, NFAT5, TIMP1, MARF1,
ADAM10, GABRP, ADAMDEC1, SEC14L1, HOXA1, CD9, NBL1, RAB13, CCND2, CXADR, MICAL2, DROSHA, NPC2, NLRP2, TXNIP, GPNMB, CTSB, KRT17, TCF7L2, F5, MUC4, NT5E, GC, CYFIP1, WBP2,
ISLR, UGT2B15, SMAD3, F9, STK32B, HMOX1, TBL1XR1, CHST15, APOL1, CAPN2, ABHD3, ALDH1A3, CR1, ADH1A, MXI1, BHLHE41, NTRK2, SPINK1, BASP1, RXRA, CTBS, ANXA10, BAD, FUCA1, CYP3A5,
HAMP, ENPP1, CD52, LPAR1, ID1, ETNPPL, NOTCH2NLA, SEMA5A, PAEP, SDCBP, SOX9, CXCL14, DEPP1, GANAB, CCL19, FSTL1, RARRES1, SOX4, ADRA2A, CNN3, MAGEA3, AXL, PRRX1, ADIRF, ZMYM2,
SLC38A4, LTBP3, PLEKHB1, ADAM9, CTSK, FKBP11, FN1, RAP2B, MET, TSPAN3, NBPF10, CYP2C9, CCK, FHL2, CXCL13, IRS2, MYL1, TREM1, ARNT2, ZBTB18, TOX3, FGFR1, IFI6, GNAS, PLA2G7,
LOXL2, TLR4, MDK, ADORA2B, ADH1C, MMP9, GNG11, NFIB, TM4SF4, SLC26A3, MMP1, GOLM1, MT1G, NDRG2, SQSTM1, UBE2H, ATP9A, XPO7, CD44, KRT14, TNFRSF10B, ATP6V1D, RELB, E2F2, FCRL2,
CD81, TES, FEZ2, NUP85, MITF, GRB7, IGFBP6, KCNJ2, HERPUD1, DAZAP2, SYNM, MAD1L1, HMGB1, FCGBP, AKR1C4, TRPS1, ADD3, IFT27, CAPZB, IFNGR2, MKRN1, BACE2, LGALS1, GABARAPL2, DAP,
TCEAL9, PIP, PAMR1, MAGEA6, CYP2C8, PAPSS2, MYBPC1, MUC2, PFKM, DPYD, SPIB, ZFP36L1, MYL6B, RAMP1, CCNL2, CRELD2, RIPOR2, MT1H, NPL, CSF2RB, TUBA1A, EHF, MAGEA4, MT1E, FBXO28,
RASA1, FAM114A1, LGALS4, ARHGAP29, TPM2, TFPI2, ADAM8, PGGHG, MT1X, IL1B, PALLD, BEX3, CDK5RAP3, SLC35F2, PHTF2, TFPI, SULF1, MMP12, APLP2, ANO1, ABR, GSAP, MYH1, MAFB, NXN,
CD59, GIMAP4, ABCC3, PAN2, ERGIC3, SCPEP1, AMIGO2, CYP3A4, LMO4, AQP9, ZCCHC24, LAPTM4B, FCGRT, KCTD12, TDO2, UBE2E3, CD14, CYBB, EMP3, MT1HL1, HDGFL3, TMEM140, HSD17B2

Set: Fluocinolone
